Silenced gene: ZNF587
Species: Homo sapiens
Database: CM4AI KOLF21J CRISPRi Gene Perturbation Atlas, Harmonizome

Up-regulated genes (222):
APOBEC4, YIPF7, SMCO3, SCD5, RPS6KB1, CACFD1, VXN, NHLH2, MKRN3, NUPR1, CBLN2, NT5C1A, COL19A1, SPATA31H1, VSX1, CYP2E1, ROM1, TNN, IL17REL, DLX4, RNASE9, DIRAS3, GRM6, RHBDF2, GDF7,
TBCC, KIF12, CATSPER3, GSTA5, IGSF22, LANCL3, NANOS2, FOLR1, TOMM40L, ERICH4, TUBA3D, LENEP, AZU1, TMTC4, NACA2, HES2, OR56A4, CCL27, PRSS36, ASPHD1, CELA3B, SPDYE6, HSPB9, MYEOV, TTLL8,
FUT3, ABCA9, CDCP2, PCDHA3, ZNF556, GRTP1, CXorf65, CACNG1, FGD2, IFNE, KIF2C, RETNLB, BSND, RNF212, ARMC12, MAB21L3, CGA, SH3BP4, PRSS38, DDX39A, GPR35, PLGLB2, PDF, CXCL16, PLA2G5,
BTG4, LILRA6, ERVV-2, RRN3, FAM228A, SP100, PCDHGA3, FAHD1, MYCT1, FAM13C, IGFL3, RBM24, MFAP5, ANGPTL5, NPFF, PHKA2, DEFB107B, S100G, OR6J1, DLX5, FCMR, SMCO1, PAX3, CTAGE15, CEP295NL,
NKX2-2, GGN, SLC36A2, OR5B2, FGL2, GPR52, BHLHA9, GRIP1, CEBPE, CST1, CLDN22, GPX6, GPRC6A, DDHD1, PROP1, RGS22, RTN4RL1, NFAM1, FAM237B, KCNV1, KCNJ15, LOC124906892, SRD5A2, NPIPB15, PRR18,
CTSH, SMIM28, NAF1, LORICRIN, PILRB, LMX1B, ZNF274, ARL14EPL, TENM1, CFAP99, KIFC2, ODAM, TMPRSS11D, CLCF1, ARX, RNF113B, KCNIP2, DHRS2, FNDC1, LDHC, METTL17, LMX1A, VWC2, SMYD1, DPEP2,
GATA6, CCDC87, CBX8, TMEM244, C1QL2, TP53, OR52E5, PGA4, SLC32A1, RAG1, GOLGA6B, FOXE3, FSHR, ZNF705A, MED11, SULT6B1, MYH8, ADRB3, OTOA, CFHR4, CHN2, OR2AJ1, HSPB7, SLC4A7, JAML,
ALDH8A1, FAM78A, TMEM235, SLC34A1, SPACDR, ZC3H11C, MTCL2, MYOCOS, ELFN1, SLC28A3, ISL1, OR5H2, GOLGA7B, TDRD10, ABCG5, NCR3, MAJIN, BTNL3, TEX101, KCNT1, USO1, TFEC, NPIPB8, POTEE, STAP1,
QRFP, GLP2R, SPHKAP, CLEC4D, CAPN8, PLVAP, ZSCAN9, CLEC5A, HEXD, GPR108, TBCD, GPR179, EDN2, IQCF3, SELE, CLDN34, TMEM79, ISLR2, CLEC4C, TMEM272, NEDD1, MKRN2
